Organism: Homo sapiens
Source: Enrichr library LINCS L1000 Chem Pert
Set type: genes differentially expressed after treatment with a drug or compound
Resource: https://clue.io/

Up-regulated or higher (85):
- ABCA5 (ATP binding cassette subfamily A member 5)
- ABCA6 (ATP binding cassette subfamily A member 6)
- ACSF2 (acyl-CoA synthetase family member 2)
- ACTL7A (actin like 7A)
- ADCY2 (adenylate cyclase 2)
- ADCY9 (adenylate cyclase 9)
- ADH5 (alcohol dehydrogenase 5 (class III), chi polypeptide)
- AKR1B1 (aldo-keto reductase family 1 member B)
- ALG12 (ALG12 alpha-1,6-mannosyltransferase)
- AP2S1 (adaptor related protein complex 2 subunit sigma 1)
- APOE (apolipoprotein E)
- ARID5A (AT-rich interaction domain 5A)
- ASRGL1 (asparaginase and isoaspartyl peptidase 1)
- ATP2A3 (ATPase sarcoplasmic/endoplasmic reticulum Ca2+ transporting 3)
- ATXN2L (ataxin 2 like)
- BCL10 (BCL10 immune signaling adaptor)
- C11ORF48
- C5 (complement C5)
- CA4 (carbonic anhydrase 4)
- CBLL1 (Cbl proto-oncogene like 1)
- CCDC144A (coiled-coil domain containing 144A)
- CCDC15 (coiled-coil domain containing 15)
- CCL25 (C-C motif chemokine ligand 25)
- CCR9 (C-C motif chemokine receptor 9)
- CD28 (CD28 molecule)
- CDC40 (cell division cycle 40)
- CDH3 (cadherin 3)
- CDHR1 (cadherin related family member 1)
- CEP76 (centrosomal protein 76)
- COL8A2 (collagen type VIII alpha 2 chain)
- CPD (carboxypeptidase D)
- CRY2 (cryptochrome circadian regulator 2)
- CTF1 (cardiotrophin 1)
- DCAF10 (DDB1 and CUL4 associated factor 10)
- DICER1 (dicer 1, ribonuclease III)
- DLEC1 (DLEC1 cilia and flagella associated protein)
- DOCK9 (dedicator of cytokinesis 9)
- DTL (denticleless E3 ubiquitin protein ligase adapter)
- EPHA3 (EPH receptor A3)
- EPOR (erythropoietin receptor)
- ERLIN1 (ER lipid raft associated 1)
- FAM149B1 (family with sequence similarity 149 member B1)
- FBXO9 (F-box protein 9)
- FERRY3 (FERRY endosomal RAB5 effector complex subunit 3)
- GRID2 (glutamate ionotropic receptor delta type subunit 2)
- GYS1 (glycogen synthase 1)
- HDAC6 (histone deacetylase 6)
- HSD17B11 (hydroxysteroid 17-beta dehydrogenase 11)
- IGHM (immunoglobulin heavy constant mu)
- ITSN1 (intersectin 1)
- JUN (Jun proto-oncogene, AP-1 transcription factor subunit)
- KAZN (kazrin, periplakin interacting protein)
- KCND3 (potassium voltage-gated channel subfamily D member 3)
- KCNJ5 (potassium inwardly rectifying channel subfamily J member 5)
- KDM4A (lysine demethylase 4A)
- KIF22 (kinesin family member 22)
- MLEC (malectin)
- MNAT1 (MNAT1 component of CDK activating kinase)
- MTCL1 (microtubule crosslinking factor 1)
- NALF1 (NALCN channel auxiliary factor 1)
- NEMP1 (nuclear envelope integral membrane protein 1)
- NFATC3 (nuclear factor of activated T cells 3)
- NPRL3 (NPR3 like, GATOR1 complex subunit)
- NR0B1 (nuclear receptor subfamily 0 group B member 1)
- NR0B2 (nuclear receptor subfamily 0 group B member 2)
- NRXN2 (neurexin 2)
- OR2B2 (olfactory receptor family 2 subfamily B member 2)
- PAX4 (paired box 4)
- PLCE1 (phospholipase C epsilon 1)
- PLS1 (plastin 1)
- PTK2B (protein tyrosine kinase 2 beta)
- PTMA (prothymosin alpha)
- RBM15B (RNA binding motif protein 15B)
- SEC63 (SEC63 protein translocation regulator)
- SH3BP5 (SH3 domain binding protein 5)
- SLC19A4P (solute carrier family 19 member 4, pseudogene)
- SLC27A3 (solute carrier family 27 member 3)
- SMC1A (structural maintenance of chromosomes 1A)
- SMNDC1 (survival motor neuron domain containing 1)
- SNCA (synuclein alpha)
- SOS2 (SOS Ras/Rho guanine nucleotide exchange factor 2)
- TRIM13 (tripartite motif containing 13)
- UBE2C (ubiquitin conjugating enzyme E2 C)
- UNC93B1 (unc-93B1 regulator of TLR signaling)
- WFDC8 (WAP four-disulfide core domain 8)

Down-regulated or lower (43):
ADAMTS2 AFM AICDA ALG6 AMOT ANKRA2 B4GALT7 BABAM2 C11orf71 CACNB1 CALHM2 CALM1 CCDC59 CDK16 CENPE COX5A CTAGE11P CUL3 CUL4A CXCR3 CYP2A7 DDX3X DENR DNASE1L1 DUSP4
ELK1 EML3 EVA1B FLAD1 GOLGA1 GRM1 HADHA HDLBP HSP90AA1 LYRM1 NOP14-AS1 PLEKHJ1 PPP1R17 PRCP RECK RGS2 SATB1 TP53BP1

Gene list: CPC006 HA1E 6H-nutlin-3-44.4
